Gene list: BRD-K87643614
Species: Homo sapiens
Database: Harmonizome dataset LINCS L1000 CMAP Chemical Perturbation Consensus Signatures
Set type: small molecule perturbation
Association: gene-small molecule associations by differential expression of gene following small molecule perturbation
Measurement: gene expression by L1000 assay

Increased expression (4):
TNFAIP8, GORASP2, TPBG, PFKFB3

Decreased expression (7):
- VPS28 (VPS28 subunit of ESCRT-I)
- POLR2F (RNA polymerase II, I and III subunit F)
- EPB41 (erythrocyte membrane protein band 4.1)
- AP1B1 (adaptor related protein complex 1 subunit beta 1)
- HTR5A (5-hydroxytryptamine receptor 5A)
- CHPT1 (choline phosphotransferase 1)
- TRMT9B (tRNA methyltransferase 9B (putative))
